Gene set: GSE158834 7 V 13 PALMITIC ACID HUMAN
Species: Homo sapiens
Database: Enrichr library RummaGEO DrugPerturbations 2025
Study: GSE158834
Set type: genes differentially expressed after treatment with a drug or compound
Resource: https://rummageo.com/

Up-regulated or higher (913):
COQ5 DLX4 NME1 FA2H SLC60A2 LAMTOR5 SNX19 KLF11 ALG5 UBE2D4 CSTPP1 MED16 KIFBP MAPRE2 PLAT HP1BP3 PGGHG ZNF726 KAT14 CEMIP2 TACO1 MLF1 HGS ZNF569 DENND4B
NOL8 C17orf75 ELP2 ENTPD1 TMBIM4 PIGQ SNRPD3 FAM168A CHD4 KCTD21 FITM2 FAM234A S100A13 TOR2A DDHD2 ITGA1 GSTCD TAF9B SUCLG2 CYP2R1 MIS18A TAMM41 GTPBP3 SF3B3 TMOD1
EEFSEC TARS2 GEMIN5 PCDHGA11 NSFL1C ZFYVE28 SLC33A2 ZSCAN16 ACAD8 NDFIP1 MRPS33 PROC TTL GRN MDH1 CAMK1G CRCP EEF1AKMT2 CEP57L1 PABPC4 LACTB NDUFB3 DNAAF10 CACFD1 RBM15
HSPA8 LRIG1 KCNN4 PKIG TMEM242 SLC35B2 CREBL2 SSRP1 KIF20A ENTPD7 CORO6 ZNF37A SNRNP70 ABCB7 SNRPA TSLIG3A MRPS25 IFT38 ACP6 SLC36A1 PGBD1 ITGAV MARCHF5 COMMD2 SAPCD2
SLIT2 ACTR10 TMEM214 ZNF589 CDCA7 SH3GL2 RIOX2 MPZ CYFIP1 MACROH2A1 PXDN TASOR2 SNAPIN IFRD2 ENDOD1 TEX2 ZNF197 MRPS26 NECAP2 MTBP C15orf40 HNRNPH3 ZFC3H1 ZNF780B GLB1L2
ADAM22 MAPKAPK3 TMEM150C CHMP6 RNASEH1 IQGAP3 RPP21 PTGR1 PRCC DPH5 FAM111B DYRK3 SH3BGRL2 SEC16A ARMH4 PSRC1 GALNT12 HSD17B4 EXO5 PTTG1 CLBA1 BMS1 H2AZ2 SEPTIN8 DHRS7
FTSJ1 PLCG2 U2SURP VWA5A COA7 ZNF212 ZNF22 CMTR1 MARVELD1 ZBTB48 KCTD20 GGACT VARS1 ZNF23 PHKB TRIM41 NKIRAS2 FBF1 G3BP2 TPRG1L ARHGAP21 GNB1 KIF11 KLHDC9 GTF2H4
DGKZ ZNF433 RANBP6 HAX1 PDPR ZNF229 RNASEH2C RBM45 HOXB13 SRD5A3 ZNF527 ZNF223 HFM1 POGLUT3 MSRB3 ZNF540 GNG10 ASRGL1 CALM2 SNRPD2 ZNF780A MICU1 CTNNB1 NEU3 ZBTB39
EMC1 ZNF619 PYDC1 LRRK1 GREB1L ZSCAN9 DNAJC10 NDUFA5 SPAG5 ZNF83 CPVL HTATSF1 ACTL6A AIMP1 MICOS13 ANXA7 ALAD KCTD12 LDLRAP1 BACE2 LZTR1 PIAS3 POLD2 AGFG1 NOL6
TIGD2 NCLN RBM5 DSTYK CTPS1 LAS1L UQCC3 MBLAC2 SMIM30 ZNF283 MIPEP XTBD1 CYB5R5 UBE2D1 CUL1 AGK NDUFC2 IPO7 PCYT1A MAP2K3 XK SMIM8 LINS1 MED23 MYORG
TMEM132A TMOD2 PBLD MPLKIP ATPAF1 CTSO RBL2 RNF128 C21orf58 INTS5 NBAS KIF3C SYPL2 ZNF599 USP7 MRPL1 ZNF276 HDAC8 MRTO4 SERPINH1 TBCCD1 RIMKLB ARHGEF39 GLI4 TRIM44
RALB COX7A2L MTM1 ZCCHC10 ZNF696 DHX29 HDDC3 ATP2B4 GTF3C5 ZFYVE16 OGA IFT56 DUS1L ZNF404 SLC9A1 POGK EIF4G2 BDH2 STX18 STAT2 GEMIN6 CCNB1 NDUFA9 MGAT4B GPATCH1
CENPF TRAF6 TEX261 SP8 MYCBP ATF7IP LUC7L VWA8 YIF1B ANKRD46 NMT2 WNK2 ZNF354B ADAMTS17 STX16 ERAP2 PSMD2 CASP8 ZNF32 THOC7 HMG20B PSMD3 ECEL1 RHPN1 REEP5
UBXN11 NACC1 HIF1AN LIN9 ARL6IP4 SORBS1 ADAT2 NATD1 TMEM74 PIGU PLAGL2 ZNF605 OSGEP PDIA5 SLC35A1 LDLRAD3 MPV17L2 AFAP1 TYW5 ACSF3 EIF2B3 MRFAP1L1 DTWD1 RAP1GAP2 IGSF9B
PRDM2 EFR3A CSRNP2 TTC5 NKAP PPP1R16B RPS6KL1 ARSG USB1 TMEM254 SS18 MAP3K4 IFT46 CCDC88A TMED1 CNOT11 CD302 PEX11B CKAP2L COL4A1 HMGCL POFUT1 BCS1L HNRNPM KPNA2
SHCBP1 VPS51 ZNF91 RTL10 KHDC1 ZER1 PPRC1 ADI1 ECT2 HS6ST2 ZNF43 PFKFB2 BIRC5 KDELR2 BRD3OS NUCKS1 AUP1 EPB41L2 SORD BOD1 GSDME PRMT7 VTI1B POLR1H BLCAP
GOLPH3L SLC35B1 PLEKHM3 NEDD4 GTPBP8 CALM1 CLSTN1 SLC35B4 ST7L INO80C NUDT3 ARMCX6 AKAP3 RAI1 FAM229B JUP ZNF225 CDK5RAP1 HLF BRD8 BCORL1 DIMT1 AARS2 HNRNPA3 VDAC1
NPHP3 FASTK MICAL2 MTNAP1 CCDC34 NDC1 AHNAK2 EPM2AIP1 ZNF595 ASPM ITSN1 PCBD2 ERCC1 ZSCAN21 MITF STK10 UNC119 ZNF429 TRIP11 HIPK2 CACTIN VPS4A GSPT1 BTN3A1 ARK2N
FBXW7 UBAP2 SLC27A4 ICOSLG SLC25A48 ZNF280D PCDHGC3 TMEM98 SKI PRKD2 DNAJC15 METAP2 ARMCX4 NUP205 DUSP3 TLN2 REXO1 SLC4A11 RAB3GAP1 BLMH CYP4V2 SLC25A23 LONP2 FAAP100 SPEF2
CYB5R1 MATN2 WDR7 CPSF4 ZNF786 MAGEH1 PRX MAP4K4 PXMP2 TYK2 QTRT2 HADHB DHRS4 MAGED1 FYCO1 SRSF5 ITGB3BP HMGA2 CEP290 TRAPPC10 AAAS AGGF1 HIPK1 SLC39A11 EFHD2
PPP1R37 SMARCE1 ZIK1 WDR75 SYCP2 COQ3 ENGASE SFPQ COMMD7 GTF3C3 THOP1 RRBP1 PWWP3A ZNF879 KCTD17 TM6SF2 MIA3 SEM1 GEMIN7 CDKL5 CEP164 TRMT10B B4GALT7 ZNF671 JUN
UNK GMIP ZNF358 EFTUD2 NME5 UXT PIGO ZNF226 PIP5K1C ZNF33A GLYR1 ERAL1 SEMA4F RNF26 PROSER1 KAT2A MARK2 UTP3 CHORDC1 TRIM27 DYNLL2 GASK1A NOAZFP GPKOW DDX5
CADM4 SNRNP35 RRP15 APH1B IFT54 MAP3K10 ZMYND11 VAMP7 AKR1B10 PPFIBP1 ZNF445 MACROH2A2 POLK ZSCAN26 GFUS KDM8 EIF4EBP2 ADGRL3 SMG8 AGPAT3 ZCCHC4 ITSN2 MRPS31 ABHD2 YWHAG
ZNF501 CYP3A5 COBLL1 RBM12B C2CD5 RPS6KA4 FKTN ENOSF1 AP1S3 MTIF2 CDK5 HECTD3 AAMDC ADARB1 SRSF3 SLC25A30 ASF1A ZNF730 MRPS23 CDKN2B RANGAP1 NME6 COA3 ARHGEF1 ASAH2B
DHRS11 GPATCH4 MAN2C1 GDPD5 MRPL3 SRSF2 SEC61A1 BID SH3D19 STK33 TCTN3 WDR91 TRAM2 ZNF700 ZNHIT6 DGKQ GTF2H5 DPH6 CDHR1 FAN1 WDR11 EIF4E2 MRPL39 DPY19L4 COPS4
CHCHD7 MANSC1 DNAJB2 YY2 FAM78A CLINT1 SMARCD1 TRDMT1 TONSL TTC4 CLDN1 FKRP SH3BGRL3 SH3BP5 ZNF215 ILK ZDHHC16 SLC5A3 NHLRC3 ZMYM1 AAGAB MORC2 ARMCX5 MMACHC TBC1D19
STOM SLPI CCDC22 RDH11 FLOT1 PYGB GPX3 TKFC RERE TXNIP ZKSCAN4 OGFOD3 MED29 RBL1 ZNF205 APOOL TTC12 ZFP41 DNAL1 INIP MRPL40 ZNF112 SUCO NCAM1 CCND3
TSEN15 SRP68 VPS54 TOMM5 COG2 NUTM2D TFCP2L1 MESD ZNF155 CBX1 ADGRA3 DHX16 BUB1B LGALS8 CLPB SLC9A7 SAR1B RIOK2 DNAJC16 MRPL46 DPY30 MLLT6 CDK12 TBC1D13 DYNC2I2
TESC TCHP DOP1B TPGS2 DOCK1 ARV1 RPA3 ZNF629 CCT7 LMBRD2 NHLRC2 ELL ITGA3 PRPSAP1 ZKSCAN3 CSTF2 PRMT6 LMNA IGFBPL1 FGFR1 EI24 SPA17 IFTAP CSRP1 TMEM177
RSRC1 ZNF425 MRFAP1 ZFP62 QSOX1 TRAK2 TRIM52 STK36 ABRAXAS2 TMED9 SUCLG1 RASL10B ZNF85 MBTPS2 PARVA JTB RNF141 DNAJC18 CHCHD1 ZWINT WDR70 DYNC1I2 PLEKHM1 POMT2 NDUFA1
ANKRD40 GORASP1 BORCS8 MGRN1 TAFAZZIN ZNF518A OSBPL7 PIKFYVE NUP93 CC2D2A ANAPC5 R3HCC1 MRPL19 EFR3B MED20 UBE2Z ABRACL SNAPC2 COPS7B PM20D1 MYO5A HEMK1 RSAD1 PIN4 TEP1
BACE1 PEX14 GPAT4 TMEM67 USP32 GNA11 FCSK DGAT1 ZNF793 PRRT3 ABCB1 TNRC6A MKS1 GSPT2 INCENP FAM222A CCDC3 PLK1 MNAT1 DOK3 ZNF260 MRPL9 SNX17 FAM217B CEP152
SNX14 DPH1 DDX1 AK1 ABCC5 DMAP1 MOXD1 WDR35 PRR11 CIAO2A TMEM109 ITGA6 COQ8A TTC31 MRPL54 MAP2K6 MRPL16 PSMD10 HNRNPA2B1 TMEM168 ZNF234 MEN1 COA1 HYCC2 NSMCE4A
RTL5 PPIC CLDN12 COX16 ZNF30 AMBRA1 ARPIN-AP3S2 FKBP5 GPN1 DEPDC1B GABARAPL2 DNAJA1 KIAA0586 SELENOF DEF8 GGH ZCCHC24 DNMT3B DYNLL1 PON2 TOP2B EIF4G1 HCCS EMC10 PROSER3
ARL6 PSTPIP2 ZNF302 WDR31 NANOS1 BOLA3 NGFR MTMR1 FUS JRK LY6E ATF5 BCAT2 ELAC1 ATF6B ZNF28 WIZ RINT1 CHMP1B PTGES2 ARHGAP11A MRPL48 TUBGCP3 NUF2 UBA3
DHRS4L2 H2BC26 DMAC1 VPS72 DAAM1 ZNF181 PIK3C2B SAAL1 ANK3 PPIP5K1 RPGR GOLGA2 MCTS1 DDX23 ERBB2 ACADM SUMF1 NIN COL4A5 G3BP1 TPM3 REPS1 EHD3 VPS25 SENP8
HPSE MPHOSPH6 NEK3 SCRIB NDUFS4 RNASET2 REX1BD SIRAL1 SPOUT1 RBBP9 FASTKD1 HIRIP3 ZNF24

Down-regulated or lower (1194):
ARB2A, TENM3, GMPR2, MVD, TLE1, KCNK1, OVCA2, PIGH, MAP2K1, TENT4A, UTP4, HOOK2, TC2N, CCDC8, MFGE8, RBM23, CARS2, ETS2, EEF2, ARFIP2, PALLD, IRF2BP2, DERL2, BNIP3, FLVCR1,
TPM4, C6orf136, PEBP1, RPS10-NUDT3, KCTD16, CCDC91, SAP30, PAFAH1B3, FAM20B, PAICS, SPNS1, LETMD1, PDE8A, BCL11B, YY1, ID3, KCNH2, HHAT, PCGF6, JMJD6, PNMA2, MTHFD2, FAM216A, TMUB2, LRIG3,
ST3GAL4, NUP155, TRIP6, ABHD17C, NT5C3B, IPO5, MZT2A, CHRM4, EPHA4, CCDC127, BOC, LHX4, GABRB3, HLA-C, SLC2A4RG, TNNC1, ATXN2, TWIST1, FCF1, SOCS4, EIF3F, WSB2, NABP2, VHL, UBE2M,
BNIP3L, EPPK1, SUCLA2, LRRC61, GYS1, GSTP1, GNPAT, CNRIP1, USP36, TNFRSF1A, GPSM1, PCBP1, RSL24D1, PPIL3, TMED10, TPT1, POLE3, COX6A1, GOLGA8H, PFN1, ELP5, FERMT2, GNA13, COL2A1, RUNX2,
MAP2K7, BCL2L1, NUB1, ZBTB18, MAPK7, LONRF1, RRAGD, ARMCX2, PLD3, ZNF444, CDT1, MPST, ATG4A, NFKBIL1, PAX6, ZNF740, PLEKHO1, RPRM, MAGOHB, SLC25A11, MYADM, EIF2S2, ARID5B, TMEM79, ZNF853,
GHITM, MTFR1L, GRM8, GRAMD1A, FAAP24, KXD1, PNPLA8, FZD5, MIURF, PPP2R2A, NFIL3, CLIC4, COL13A1, GNPNAT1, DVL1, LRRC41, PRKG1, KDM2B, EPHB4, PLAA, CXorf38, ZNF8, SERTAD4, NT5C, NF2,
FGFR2, TRIM4, CXCR4, SOX11, POTEF, EDEM1, MTURN, FXR2, SLC25A42, ZSWIM8, FLRT2, TRMO, TOR1A, CAMSAP1, KATNA1, ZFP36L1, ERP29, LPAR1, C8orf88, PDCL3, GAS1, ZBTB1, DPY19L3, PIM3, EXD2,
SMCR8, MAPK8IP2, PRKCD, ACOX1, DACT1, DCAF11, CHGB, PSMD9, ASCC1, RASSF1, KGD4, CCND2, TLE5, UNC5D, HOXB9, TNFRSF10D, TCEAL6, NARS1, ACAD11, SMAD6, TTC9C, SYNGR1, CAPN1, PAQR4, CHGA,
DDOST, BTN3A3, DIRAS1, REXO4, MRPL34, DCBLD1, CAMLG, NUDT18, NEK9, FOXM1, HOXA6, DLX1, LRFN4, OGG1, CEP89, TBP, IQCB1, MAP2K4, AP3B2, CHMP4C, NCOA7, SCIN, AFF2, PNMA8A, BAZ1A,
HMGA1, SLC25A17, DDTL, STIM1, STAC3, PSMD5, CDC25B, TSR1, NOP53, GALC, COMT, ENTR1, NR2F1, GDNF, PPP1R11, NPEPPS, PLTP, DVL2, GTF2H3, COMTD1, ADM, ASS1, GRPEL2, PRICKLE1, TCF20,
APPL2, PDXP, IDI1, SIN3A, TRIP10, EIF2B1, UCK1, FZD8, RECQL4, SLC38A1, HAUS2, STC2, GMCL1, SLC1A4, NUDT2, TMEM183A, COA6, ZNF584, FZD7, SMAD9, ZNF296, ST6GALNAC6, B4GALNT4, SLC25A29, GATC,
GPRIN1, BCOR, BCAT1, LGALS3BP, DSC3, EIF3L, RANBP1, TIPARP, BPNT1, LARP6, DLC1, SOD2, RAB11FIP5, LRP11, VIM, AKAP8, NBPF11, MRPL36, TCP11L2, DDX50, GALR2, NEFM, C15orf61, MRPS15, TINF2,
UTP18, SOS2, MARCKS, CNTN4, TES, PATZ1, BAIAP2L1, EIF1, NKAPD1, MMUT, KPTN, WDSUB1, TARS1, MLF2, DCAKD, GARS1, CTSL, TMEM120A, KDM5B, ALDH6A1, DDIT3, SEPHS1, RFLNB, SENP1, TMEM18,
MUCL3, MMP24, SLC7A1, LGALS12, UBXN1, PSMC3IP, MASTL, ITGB1, RNASEK, ADIPOR1, SEC61G, BTBD3, PPP2R3C, DHRS3, IARS1, TBC1D5, ATG4D, ADM2, BAG1, ALDH18A1, PSMA6, OCLN, DCTN2, FKBPL, NCOA3,
PELP1, HTRA2, FBXO21, PAXIP1, PMEPA1, SLC4A8, MAGI1, MAF, PLP2, CARS1, C11orf96, NAT8, MDK, FOXD3, ATP5F1B, USF2, RFC4, NDNF, NR4A1, MTO1, TMBIM6, ATP6AP1, HMCES, ZFPM2, NOG,
ZNF655, KRABD3, NR4A2, TMEM268, PFDN4, NPRL3, DPYSL2, RACK1, HRK, ABHD8, MGST1, PDE10A, RNASE1, ATP6V1B2, CIB3, RFXANK, PLD6, CORO1C, PLPP6, COG5, CDC26, ZNF25, TBKBP1, RAB39B, NSDHL,
ZNF219, PHB2, IQCJ-SCHIP1, ZC3H8, PSPH, PPP1R26, ACVR2B, IRF2BPL, USP5, MRPS21, SRC, JOSD2, PGLS, RPS27, CLCN6, BRSK1, TMEM123, GKAP1, LYSMD1, NUP88, CCNB1IP1, AKT3, TP53BP2, SDE2, LEPROTL1,
PDP2, LONP1, TMTC1, FAM161B, SNCA, USP11, MYOM2, SRSF4, THAP1, WNT5A, PRR7, EIF5, LMO4, PTGES3, DENND3, TCEAL1, RNF167, SYS1, UPF3B, MACO1, FLAD1, MAP1B, U2AF2, GPRC5A, KLF9,
TGIF2, HS3ST3A1, CHCHD2, UFC1, CEP112, BUD31, ATP6V1E1, TBL2, MIPOL1, RPS4X, FKBP2, S100A9, SDC2, RAD23A, NGDN, SLC16A13, ITGAE, ZDBF2, TBC1D22A, KAT5, BCL11A, COPG1, PPP1R35, TUSC3, JDP2,
ID1, SNAP29, LAMP1, MRM3, NOL9, GID8, LOX, RPS6, INTS10, DEPTOR, CD99, ABCB4, TNKS, ZFP64, UPF2, ETFDH, ADCK2, FDFT1, BKGD, RCC1, MYL6B, ZBTB7B, U2AF1L4, RNPS1, TRIM9,
TSC22D3, ANGEL2, ZNF608, CDK4, TOMM20, ARG2, SERGEF, TIPE1, MCFD2, MON1B, TSPAN7, NACA, ABCB6, AKIRIN2, VEGFB, WASHC2A, KPNA4, CFAP73, ATP2A2, COPS3, ZNG1E, PLOD2, UQCC6, LRRC8D, DARS1,
BEST1, DDRGK1, QARS1, RPS14, SLC41A3, CD24, HSD11B1L, SINHCAF, PRKAB1, PRIMPOL, PYCR2, ALG12, RPL8, RPS5, HACD3, SPTB, ZNF511, SPRY2, UBXN8, TXNL1, RND3, NKX2-5, PPP1R9B, MINAR1, LMBRD1,
RPL27A, RPS8, PITHD1, PGF, CSNK1E, MSX1, NIT1, SLC2A13, XPO7, ACO2, NKX3-1, RAB34, SNAP25, FAM89A, GAREM2, MYBBP1A, PCK2, LONRF3, ADNP2, SC5D, HIRA, ESS2, SLC25A1, KCNJ8, ADAM15,
BAG2, ATP5MJ, JOSD1, GARIN5A, SEC11A, SCML1, P4HA1, ASNS, PSMB5, WRAP73, KCTD11, ARRB2, CADM1, BRD10, PHC1, ZSWIM7, ST13, YIPF3, IL6ST, DAXX, FAM156A, SMC5, MED10, HECTD1, EEF1A1,
RBM18, RPS2, CNN3, DRAP1, ACVR1B, C8orf33, FBXL4, POLR1D, TMEM101, ZNF143, TBC1D15, PSMC1, IRAK3, KMT5A, TBL1XR1, ZHX2, NSMCE1, SEH1L, GRID1, MED22, DGKH, PRKCH, UBE2QL1, CAPN10, PLCXD1,
TAF1A, IPMK, PHF8, COASY, TNFAIP8L2-SCNM1, MLH3, PSAT1, MTHFD1L, GAS2L1, GNAZ, RIMOC1, ZNF274, SRRM5, RNASE9, PHLDB2, ABHD18, CCDC174, ACBD3, PFKP, RPL39, TCP1, NFE2L1, PHGDH, SLFN11, DUSP12,
SENP7, HM13, MMAB, SCAPER, PRDM8, LRRC42, ZNF410, SLC6A9, TSPAN12, ZNF850, STX10, FAM219A, FZD1, THAP9, UBE2Z, PNPLA6, NFKBIA, KCTD9, TOPBP1, HMGN4, RPL26, SPART, SHB, C5orf22, NANP,
RPS3A, TNFRSF10A, DYM, EXOC7, PIPOX, POLA1, ARHGEF17, TRIM47, USP25, PIP4K2B, SLC38A2, TBK1, CADPS2, ASDURF, CYB5D1, MFHAS1, ID4, APEX1, PLXNA3, KLHL3, PKP2, SMAD7, EIF3D, PLXDC1, GSE1,
PTPN9, ZNFX1, GALP, NAT9, DDR2, PFKFB4, ALDH1A2, MPP3, THAP3, AVPI1, TCF7L1, SHROOM3, CNPY3, DDX59, ZNF335, SLC7A11, HOXA5, MED9, CDK16, POLDIP2, AGPAT5, PCDHA4, KANSL2, MAP3K21, RASGRF2,
SCMH1, TRIM8, ZRANB3, BTG1, EIF4EBP1, TRIM35, SLC20A1, SCUBE1, PITPNA, SNAPC5, SIX1, GLUL, SLC25A3, LPCAT3, ARHGEF37, GTPBP6, SIX4, MIMS1, LVRN, ATF7-NPFF, LZTS2, XBP1, TRMT10A, POLDIP3, BTG3,
MCRIP2, TNFRSF6B, PTK2, BTBD2, APOBEC3F, COQ6, PGAM5, CNOT10, GGNBP2, PMS2, TLK2, TMEM179, CBFA2T2, COX15, SOX9, SHOX2, PAAF1, ZBTB2, SHMT2, CAMKK1, PAGR1, CLN3, SLC39A7, CHST11, ARFGAP3,
SLC25A6, GLOD4, SNRNP48, SCGB1D1, S100PBP, SDC4, SLC39A14, ZNF747, HEY1, RPL5, PAX9, VEGFA, RNASE7, GPR108, TULP4, UBE2D2, ZNF503, ZFP91, GABARAPL1, TFRC, TMSB4X, SLC39A10, SACK1G, KAZALD1, PYROXD1,
MLXIPL, TATDN2, CBX2, EMD, SAT2, TMEM147, TRPC1, SARS1, GLIPR1L2, FAM120C, CITED1, CSK, PRC1, RHOQ, TMEM97, CHPF, NBPF15, SRR, CHMP7, BASP1, LMF2, ZNF543, HERC5, FBLL1, PPM1A,
EIF1AD, CNPY4, HIVEP2, RNF103-CHMP3, TTC17, KAT7, SREBF1, CCDC59, POU3F3, SNW1, FOXA1, ALKBH5, SACK1H, HIVEP1, SCO1, SHLD2, ARL3, ZNF395, SLC43A1, SREBF2, HOXC4, RTL6, TMEM132E, INHBE, ARPC4-TTLL3,
STARD4, HAUS4, ZNF286A, ACTG1, TSTD2, RITA1, HOXC13, FLNA, GBA1, SPECC1L, ATXN2L, LOC112694756, C17orf100, SLC6A8, LGR5, PLEKHA2, ATP6V1G1, RFC2, FYN, SOX7, SH2B3, ATXN10, HEY2, THOC5, MED11,
SMIM11, ANKMY2, PPP1R12B, WDR13, SLC2A1, MEAF6, RPL37A, GFPT1, TOP3A, IFIT5, GGPS1, RUSC1, SPAG7, MRPS18B, MCPH1, EIF4A1, KIAA0753, B4GALT1, GALNT3, CHD3, RPL6, RANGRF, CLTRN, GEMIN4, ASPNAT,
HASPIN, SVBP, DCUN1D4, SARM1, BACH2, IGF2R, PLS3, AGO3, ELL3, RPL19, ARL8A, PNMA1, PRKAR1A, NAA38, ZNF76, KRT19, ESRRA, ENOPH1, CPSF7, KDM7A, TYSND1, DTX3, CSAD, STAG2, MOAP1,
SCYL3, ID2, HOXA10, RPL41, SART3, CALCB, PRR14L, PGBD5, DDIT4, MVB12A, DAND5, SAMD1, PCDHB16, CIAO3, CCNT1, YAP1, RORA, RNF220, LENG1, MUSK, PELO, NEDD1, CERS1, DZIP3, PHF21B,
LYPD1, C12orf57, SDR39U1, TADA3, SESN2, CHST3, AURKAIP1, NAMPT, CCNG2, PODNL1, TSPO, CDC42EP1, MARK3, HOXC11, CCAR2, ZNF189, EBF2, TXN2, RPS11, TMEM143, GOLPH3, FOXB1, SIPA1L1, RHOU, RPS19,
RPL13A, SYT12, SLC35D1, MSI1, ZNF653, TMEM198, PRDX2, TMEM116, CEBPG, RHOBTB3, CKS1B, ZC3H14, CEP57, HSD17B6, GNL1, TRMT2A, GUCD1, SWT1, CD55, TCF25, SUGP2, HNRNPUL1, SPATS2, MTUS1, SYT14,
EIF2S3, FCGRT, ZBED4, SCAMP5, ATF4, KLC4, MANEAL, KPNB1, AK9, UNC13A, TNFRSF10B, CTDSP2, JAG1, RGS9BP, VTA1, SOAT2, APAF1, TIGD5, KLF10, ELOVL5, FAM20C, KBTBD4, SULT1A1, ENPEP, SLC25A4,
FBXL17, ERH, STK11IP, MRGBP, SPRY1, BAMBI, ZSWIM9, TRMU, FAM241B, SECISBP2, MLLT11, PDPK1, KDM6B, MESP1, NEFL, PPP4R3A, DISP2, RFC5, ARL2BP, MPDU1, PABPC1, TENT5C, GPT2, SOX12, XIAP,
ARHGEF2, NBPF12, HSD17B7, GADD45A, SLC1A5, CECR2, RPLP0, ACLY, NELFA, HNRNPF, MAP7D1, NOCT, QTMAN, TMEM243, XRCC3, IFNLR1, POLR3D, GPBP1L1, VSIG2, LOC102724560, RGMB, KCTD15, NSD2, GRK4, FBXW5,
MTAP, UBE2C, GATD3, SLC39A1, MAPK1, GPANK1, CAB39L, TMED4, DDX39B, GTF2IRD1, CHCHD4, ZNF423, ACBD5, ZFAND3, GMEB2, SGTB, NR2F6, NUP37, PCM1, TRIB3, HINT1, METTL25B, BMPR1A, POLR1B, AATF,
RILPL1, DXO, TXLNG, LOC102724023, FOXD2, EIF2A, AMN1, STK35, MSX2, MCUR1, NAXE, C1QBP, OXR1, STAU1, CCT2, MANF, CDH2, RARB, MARCHF9, RAB24, ADIPOR2, DHCR7, TCOF1, ZBTB25, HBP1,
PHF23, TLE3, SMIM44, SRXN1, GEMIN8, SCD, FAM184A, EIF4B, RFNG, FAM221A, FDPS, LTAP1, CUL3, BCL7A, MTRFR, STON2, RNF5, EAF1, RBM15B, OTULINL, NHSL1, IRX3, NDEL1, CS, WWC2,
TNFRSF8, MPG, UBE2G1, WDR1, RHBDD3, CTDNEP1, NHLRC1, UBE2R2, RNASE12, PPM1K, ANO6, ZNF821, BMP2, SBNO1, MYO1E, EEF1B2, AIRIM, SOCS2, GRPEL1, PRELID3B, ATP6V1H, SNX6, UBL4A, PRDX5, RNF41,
NCAPH2, DCLK2, ALDH2, KLF16, EIF2AK2, PRRG2, ZFAND2A, ECSIT, NRDE2, KBTBD2, MRPS7, AKNA, CHMP5, XPOT, IFRD1, YPEL2, PPY, WDR76, TRIB2
